Organism: Homo sapiens
Source: Enrichr library LINCS L1000 Chem Pert
Set type: genes differentially expressed after treatment with a drug or compound
Resource: https://clue.io/

Up-regulated or higher (12):
- NBR1 (NBR1 autophagy cargo receptor)
- ZXDB (zinc finger X-linked duplicated B)
- ITIH3 (inter-alpha-trypsin inhibitor heavy chain 3)
- CDKL3 (cyclin dependent kinase like 3)
- ZWINT (ZW10 interacting kinetochore protein)
- CCDC144A (coiled-coil domain containing 144A)
- NOX1 (NADPH oxidase 1)
- NCR3 (natural cytotoxicity triggering receptor 3)
- ZXDC (ZXD family zinc finger C)
- MAP2K2 (mitogen-activated protein kinase kinase 2)
- MEIS3P1 (Meis homeobox 3 pseudogene 1)
- ATP6V0E1 (ATPase H+ transporting V0 subunit e1)

Down-regulated or lower (9):
- ATP6V1C1 (ATPase H+ transporting V1 subunit C1)
- CD3E (CD3 epsilon subunit of T-cell receptor complex)
- IPO13 (importin 13)
- NALF2 (NALCN channel auxiliary factor 2)
- NOTCH1 (notch receptor 1)
- OXA1L (OXA1L mitochondrial inner membrane insertase)
- RAI14 (retinoic acid induced 14)
- RBM15B (RNA binding motif protein 15B)
- TMCO1 (transmembrane and coiled-coil domains 1)

Gene set: CPC001 VCAP 6H-na-tosyl-lys chloromethyl ketone, hydrochloride-10.0
